Penfluridol_A-427
Homo sapiens, Harmonizome dataset Tahoe Therapeutics Tahoe 100M Perturbation Atlas

Penfluridol perturbation in A-427 cell line (Tahoe Therapeutics)

Set type: drug perturbation
Association: gene-drug perturbation associations by differential expression of gene following drug perturbation
Measurement: gene expression by RNA-seq

Increased expression (100):
ERRFI1 NPM1 DCBLD2 PDE4D HSP90AB1 SLC2A3 HNRNPA2B1 EGLN1 EEF1A1 CELF2 GASK1B NEK7 ITGB1 ERBB4 TENM3 BIRC2 TXNRD1 MED13L STARD4 KDM3A DST PCDH7 XPO1 SPTBN1 PUM2
MARCHF6 EIF4A2 SQSTM1 CKAP5 PDGFC HNRNPH1 CXADR CLTC BIRC3 ZNF217 ALDH1A1 PPP2R2A FXR1 THOC1 PGK1 PDE4B TNPO1 MYL6 NCKAP1 UAP1 USP9X CPOX PPP6R3 PDK4 RPLP0
ATP11A HNRNPA1 MATR3 APP DYNC1H1 OXR1 NDUFV2 PJA2 ADAM17 PTMA RPS12 SERINC1 RPL3 EIF3A MGAT4C DSPP CHD1 CCN2 PABPC1 ARHGAP12 RPS3 ECT2 CDK17 CRISPLD1 NAMPT
CDK6 HUWE1 ADGRG6 RB1CC1 RPL4 ELF2 HMGB2 KIF5B YWHAZ TEAD1 APBB2 RPS27A GNAI1 EEF2 CEP95 ICE1 IL6ST MMP12 EPHA6 OGA RACK1 AHR RPL19 MPG ETNK1

Decreased expression (100):
- GAPDH (glyceraldehyde-3-phosphate dehydrogenase)
- SCD (stearoyl-CoA desaturase)
- HSP90AA1 (heat shock protein 90 alpha family class A member 1)
- RAB7A (RAB7A, member RAS oncogene family)
- EGR1 (early growth response 1)
- VIM (vimentin)
- SEMA3A (semaphorin 3A)
- HMGA2 (high mobility group AT-hook 2)
- ACTG1 (actin gamma 1)
- ERO1A (endoplasmic reticulum oxidoreductase 1 alpha)
- EHBP1 (EH domain binding protein 1)
- FTL (ferritin light chain)
- P4HB (prolyl 4-hydroxylase subunit beta)
- PITPNC1 (phosphatidylinositol transfer protein cytoplasmic 1)
- ADIPOR2 (adiponectin receptor 2)
- TUBA1B (tubulin alpha 1b)
- PFN1 (profilin 1)
- HMGA1 (high mobility group AT-hook 1)
- LOC102724023 (glutamine amidotransferase class 1 domain containing 3B)
- HSPB1 (heat shock protein family B (small) member 1)
- MAP1LC3B (microtubule associated protein 1 light chain 3 beta)
- TPM4 (tropomyosin 4)
- NHSL1 (NHS like 1)
- RPL35A (ribosomal protein L35a)
- LRRTM4 (leucine rich repeat transmembrane neuronal 4)
- SMC4 (structural maintenance of chromosomes 4)
- SLC7A11 (solute carrier family 7 member 11)
- ANKRD17 (ankyrin repeat domain 17)
- PDIA3 (protein disulfide isomerase family A member 3)
- NAV3 (neuron navigator 3)
- CUX1 (cut like homeobox 1)
- EIF4G3 (eukaryotic translation initiation factor 4 gamma 3)
- KPNB1 (karyopherin subunit beta 1)
- TMSB10 (thymosin beta 10)
- USP34 (ubiquitin specific peptidase 34)
- ZNF804A (zinc finger protein 804A)
- NR2F1 (nuclear receptor subfamily 2 group F member 1)
- RPS8 (ribosomal protein S8)
- ZNF638 (zinc finger protein 638)
- BPTF (bromodomain PHD finger transcription factor)
- INTS6 (integrator complex subunit 6)
- ATP5F1B (ATP synthase F1 subunit beta)
- VDAC1 (voltage dependent anion channel 1)
- GCG (glucagon)
- LRRC23 (leucine rich repeat containing 23)
- TPT1 (tumor protein, translationally-controlled 1)
- DDIT3 (DNA damage inducible transcript 3)
- ARIH1 (ariadne RBR E3 ubiquitin protein ligase 1)
- ATXN2 (ataxin 2)
- CSMD3 (CUB and Sushi multiple domains 3)
- POTEF (POTE ankyrin domain family member F)
- JMJD1C (jumonji domain containing 1C)
- KSR2 (kinase suppressor of ras 2)
- POLR2A (RNA polymerase II subunit A)
- SETX (senataxin)
- GNAS (GNAS complex locus)
- MYADM (myeloid associated differentiation marker)
- R3HDM2 (R3H domain containing 2)
- CCND1 (cyclin D1)
- HMGCS1 (3-hydroxy-3-methylglutaryl-CoA synthase 1)
- TBCA (tubulin folding cofactor A)
- MSRB3 (methionine sulfoxide reductase B3)
- PHACTR4 (phosphatase and actin regulator 4)
- ASXL2 (ASXL transcriptional regulator 2)
- SRGAP1 (SLIT-ROBO Rho GTPase activating protein 1)
- GOLGB1 (golgin B1)
- PPDPF (pancreatic progenitor cell differentiation and proliferation factor)
- UBXN4 (UBX domain protein 4)
- FASN (fatty acid synthase)
- BRD4 (bromodomain containing 4)
- L3MBTL4 (L3MBTL histone methyl-lysine binding protein 4)
- RAB1A (RAB1A, member RAS oncogene family)
- JUN (Jun proto-oncogene, AP-1 transcription factor subunit)
- AGAP1 (ArfGAP with GTPase domain, ankyrin repeat and PH domain 1)
- KCNQ5 (potassium voltage-gated channel subfamily Q member 5)
- KDM4C (lysine demethylase 4C)
- TIMP2 (TIMP metallopeptidase inhibitor 2)
- P4HA1 (prolyl 4-hydroxylase subunit alpha 1)
- ANKRD12 (ankyrin repeat domain 12)
- PCF11 (PCF11 cleavage and polyadenylation factor subunit)
- SRSF3 (serine and arginine rich splicing factor 3)
- CMIP (c-Maf inducing protein)
- FADS2 (fatty acid desaturase 2)
- S100A10 (S100 calcium binding protein A10)
- BLZF1 (basic leucine zipper nuclear factor 1)
- TUBA1C (tubulin alpha 1c)
- PHLDA1 (pleckstrin homology like domain family A member 1)
- GNB1 (G protein subunit beta 1)
- ATN1 (atrophin 1)
- UBAP2 (ubiquitin associated protein 2)
- HLA-A (major histocompatibility complex, class I, A)
- HERC4 (HECT and RLD domain containing E3 ubiquitin protein ligase 4)
- KDM2A (lysine demethylase 2A)
- BRD2 (bromodomain containing 2)
- HLCS (holocarboxylase synthetase)
- NSRP1 (nuclear speckle splicing regulatory protein 1)
- YWHAB (tyrosine 3-monooxygenase/tryptophan 5-monooxygenase activation protein beta)
- VTI1A (vesicle transport through interaction with t-SNAREs 1A)
- ZNF207 (zinc finger protein 207)
- TUBB4B (tubulin beta 4B class IVb)
